BRD-K49865102_PD-0325901_HA1E_24_h_0.04_um
Homo sapiens, Harmonizome dataset LINCS L1000 CMAP Signatures of Differentially Expressed Genes for Small Molecules

Set type: small molecule perturbation
Association: gene-small molecule associations by differential expression of gene following small molecule perturbation
Measurement: gene expression by L1000 assay

Increased expression (156):
1060P11.3, ADD3, ADRB2, AKAP12, ANK3, ANXA3, ASNS, BAMBI, BIRC3, BST2, C6orf62, CD55, CDH11, CDH2, CEACAM1, CEACAM6, CFLAR, CLIC3, COBLL1, COL11A1, COL1A1, COL5A1, COL5A2, CRISP3, CSF2RB,
CST3, CXCL10, CXCL11, CXCL8, DDIT4, DDX21, DDX3Y, DDX60, DHRS2, DHRS7, DNAJB6, EDN1, EGF, EIF1AY, EIF5A, FHL1, FLNA, FLRT3, FOLR1, GADD45B, GALNT10, GBP1, GNAQ, GREM1, H1-10,
H2BC8, HBB, HEPH, HERC5, HERC6, HERPUD1, HLA-B, HMGCS2, HSPA2, ICAM1, IFI27, IFI35, IFI44, IFI44L, IFI6, IFIH1, IFIT1, IFIT3, IFIT5, IFITM1, IL13RA1, IL1R1, IL1RN, IL32, INHBA,
IQGAP1, IRF7, IRF9, ISG15, ISG20, JAG1, KDM5D, KLF6, KRT14, KRT19, KRT6A, KRT7, LAMP3, LOX, MAP1B, MAP3K8, MMP12, MPP1, MX1, NEBL, NEDD9, NFATC3, NFE2L2, NFKBIA, NNMT,
NUPR1, OAS1, OAS2, OAS3, OXTR, PAPSS2, PDZK1IP1, PEG10, PENK, PIP5K1B, PLCB4, PLSCR1, PON2, PSMF1, RAB2A, RBKS, RHCG, RIGI, RPS4Y1, RSAD2, S100A10, SCGB1D2, SCGB2A2, SEMA5A, SERPINE1,
SFN, SLC15A2, SLC38A1, SLC39A8, SLCO1B3, SOD2, SP100, SRRM2, STAT1, SULF1, SYBU, TAP1, TCIM, TCN1, TESC, THBS1, TM7SF2, TNF, TNFAIP2, TNFAIP6, TNFSF10, TNS1, TPD52L1, TRIM2, TRIM22,
TUBB2A, USP6NL, VDR, XAF1, YPEL5, ZNF185

Decreased expression (107):
CYTL1 PRSS2 PAMR1 SNX7 NOSIP SOX9 ABLIM1 IGF2BP3 RTN2 STAB1 PCP4 SYNM CHI3L1 FAM3C BEX1 RHOBTB3 CHGB CLGN JAM3 EEF2 F3 NELL2 CAMK2N1 SFRP1 CP
ACD STC1 COL6A1 SLC16A3 DPYD CHN2 CLEC3B AZGP1 ENG FDX1 EPHA3 SELENOP NRP1 ADGRL2 IGL MRPL19 MMD ZNF589 COL6A2 FJX1 HMGA2 RRP12 COL4A5 PCSK1 CRABP1
GPX3 GEM PFN2 F13A1 EGR1 ELK3 PHLDA1 HMGB3 GUSBP11 NEFL SPRY2 EPAS1 SERPINA1 A2M FOXF1 ALDH1A3 CRKL PTPRC RNF128 PLA2G2A DUSP6 PROM1 CLEC2B CAVIN3 COL6A3
LAPTM4B AKR1C3 ADGRA3 MAP7 CTBP2 HES1 PTGS1 EGR2 FOSL1 AKR7A2 PRKAR2B DLK1 SDC2 LPAR2 IPO13 NPTX2 NETO2 DCHS1 PLTP PRKCH ALDH7A1 MDFIC ZNF395 YBX3 GLRX
C7 LITAF NIBAN1 IL13RA2 HLA-DQB1 SRPX SCG5
